Organism: Homo sapiens
Source: Harmonizome dataset CMAP Signatures of Differentially Expressed Genes for Small Molecules
Set type: small molecule perturbation
Association: gene-small molecule associations by differential expression of gene following small molecule perturbation
Measurement: gene expression by microarray

Increased expression (99):
ACTL8, ADAM22, ADGRG1, ALDH3B1, AMACR, APOC4, AQP4, BMP6, CABP2, CAMK1, CAVIN1, CD58, CD82, CDC14A, CDON, CEP112, CFAP410, CFAP45, COL1A1, COPG2IT1, COPZ2, CST4, CTBP2, CTNNA1, CWH43,
DDIT3, DEFA4, DENND6B, DNAH17, DOK1, DYSF, ENTPD4, FGL1, FOXF1, FUT5, GEM, GK, GLP1R, GLRX3, GM2A, GNB3, GNPTAB, GPR21, GRIN1, GRM7, GSPT1, H4C1, HAMP, HDAC7, HIF1AN,
HIPK3, HLA-DPA1, IGFALS, IGHMBP2, INHBA, ITGA7, ITGB2, KCNH4, KCNMB1, LOC729164, LRCH4, MAPK7, MAPK8IP3, N4BP2L2-IT2, NCR2, NDRG2, NDST3, NDUFB7, NFATC1, OGFR, OR12D2, OR12D3, ORAI2, OSBPL3, PBX2,
PCDH1, PDK4, PLEKHB1, PMS2P2, PMS2P3, PPIL2, PSD3, PXN, SMARCA1, SOX15, SSX1, STK11, SVIL, TASL, TBXA2R, TFR2, TNFSF10, WDR62, WNT2B, XIAP, ZNF136, ZNF440, ZNF551, ZNF589

Decreased expression (98):
- ACSF2 (acyl-CoA synthetase family member 2)
- ACYP2 (acylphosphatase 2)
- ADAP2 (ArfGAP with dual PH domains 2)
- ALG12 (ALG12 alpha-1,6-mannosyltransferase)
- ALOX12P2 (arachidonate 12-lipoxygenase pseudogene 2)
- ANKRD10 (ankyrin repeat domain 10)
- ANXA2P3 (annexin A2 pseudogene 3)
- APOBEC2 (apolipoprotein B mRNA editing enzyme catalytic subunit 2)
- BCL2L2 (BCL2 like 2)
- CEP131 (centrosomal protein 131)
- CLDND1 (claudin domain containing 1)
- CNGB3 (cyclic nucleotide gated channel subunit beta 3)
- CORT (cortistatin)
- CST6 (cystatin E/M)
- CXCR2 (C-X-C motif chemokine receptor 2)
- DCAF13 (DDB1 and CUL4 associated factor 13)
- DOC2A (double C2 domain alpha)
- DUSP2 (dual specificity phosphatase 2)
- DYRK3 (dual specificity tyrosine phosphorylation regulated kinase 3)
- EFNA3 (ephrin A3)
- EPHA2 (EPH receptor A2)
- ERN2 (endoplasmic reticulum to nucleus signaling 2)
- FLJ22184
- FOXN2 (forkhead box N2)
- GABRB2 (gamma-aminobutyric acid type A receptor subunit beta2)
- GADD45G (growth arrest and DNA damage inducible gamma)
- GBP2 (guanylate binding protein 2)
- GCNT1 (glucosaminyl (N-acetyl) transferase 1)
- GNAT2 (G protein subunit alpha transducin 2)
- GRB14 (growth factor receptor bound protein 14)
- H1-3 (H1.3 linker histone, cluster member)
- HOXC8 (homeobox C8)
- ITGA3 (integrin subunit alpha 3)
- KCNK15 (potassium two pore domain channel subfamily K member 15)
- KCTD20 (potassium channel tetramerization domain containing 20)
- KIAA0319L (KIAA0319 like)
- L2HGDH (L-2-hydroxyglutarate dehydrogenase)
- LIG4 (DNA ligase 4)
- LIME1 (Lck interacting transmembrane adaptor 1)
- LOC100287590
- LRP5L (LDL receptor related protein 5 like (pseudogene))
- LSM14B (LSM family member 14B)
- MAGEA6 (MAGE family member A6)
- MANBA (mannosidase beta)
- METTL16 (methyltransferase 16, RNA N6-adenosine)
- MFSD11 (major facilitator superfamily domain containing 11)
- MORC3 (MORC family CW-type zinc finger 3)
- MTNAP1 (mitochondrial nucleoid associated protein 1)
- NALF2 (NALCN channel auxiliary factor 2)
- NES (nestin)
- NKX3-2 (NK3 homeobox 2)
- NOL12 (nucleolar protein 12)
- NUDT18 (nudix hydrolase 18)
- NXPH4 (neurexophilin 4)
- OR7E47P (olfactory receptor family 7 subfamily E member 47 pseudogene)
- OTUB2 (OTU deubiquitinase, ubiquitin aldehyde binding 2)
- PACS1 (phosphofurin acidic cluster sorting protein 1)
- PALM (paralemmin)
- PIK3R2 (phosphoinositide-3-kinase regulatory subunit 2)
- PRODH (proline dehydrogenase 1)
- PRRG4 (proline rich and Gla domain 4)
- PYCR3 (pyrroline-5-carboxylate reductase 3)
- REM1 (RRAD and GEM like GTPase 1)
- RIGI (RNA sensor RIG-I)
- RNF170 (ring finger protein 170)
- RPL13P5 (ribosomal protein L13 pseudogene 5)
- RUSC2 (RUN and SH3 domain containing 2)
- SECTM1 (secreted and transmembrane 1)
- SETD1B (SET domain containing 1B, histone lysine methyltransferase)
- SIPA1L3 (signal induced proliferation associated 1 like 3)
- SLC17A5 (solute carrier family 17 member 5)
- SLC26A2 (solute carrier family 26 member 2)
- SOX12 (SRY-box transcription factor 12)
- SSBP3 (single stranded DNA binding protein 3)
- TBCCD1 (TBCC domain containing 1)
- TENT5C (terminal nucleotidyltransferase 5C)
- TFB1M (transcription factor B1, mitochondrial)
- THBS3 (thrombospondin 3)
- TIMM10B (translocase of inner mitochondrial membrane 10B)
- TNFSF9 (TNF superfamily member 9)
- TNKS2 (tankyrase 2)
- TRPM4 (transient receptor potential cation channel subfamily M member 4)
- TTBK2 (tau tubulin kinase 2)
- TUBA3D (tubulin alpha 3d)
- TWF2 (twinfilin actin binding protein 2)
- UBE2NL (ubiquitin conjugating enzyme E2 N like (gene/pseudogene))
- UBQLN4 (ubiquilin 4)
- VASH2 (vasohibin 2)
- VPS33A (VPS33A core subunit of CORVET and HOPS complexes)
- ZBTB22 (zinc finger and BTB domain containing 22)
- ZDHHC11 (zDHHC palmitoyltransferase 11)
- ZNF16 (zinc finger protein 16)
- ZNF37BP (zinc finger protein 37B, pseudogene)
- ZNF480 (zinc finger protein 480)
- ZNF492 (zinc finger protein 492)
- ZNF573 (zinc finger protein 573)
- ZNF606 (zinc finger protein 606)
- ZNF652 (zinc finger protein 652)

Set: ioxaglic acid-3528
